LJP005 HT29 24H-geldanamycin-3.33
Homo sapiens, Enrichr library LINCS L1000 Chem Pert

Set type: genes differentially expressed after treatment with a drug or compound
Resource: https://clue.io/

Up-regulated or higher (175):
NUCB2, AKR1C2, TMC5, IGF1R, PBXIP1, C14orf132, FGFR2, RAB17, HLA-E, CDK19, CLIC5, CCNG1, TOX3, ACKR3, AKR1C1, CDH17, NEU1, PCK1, JMJD6, RARRES1, BAG3, FXR1, WIF1, MAP1LC3B, CYFIP2,
MAOA, NPC2, DNAJB6, SARAF, NARF, RAB13, SYF2, SCPEP1, CFTR, MYB, MKNK2, CERS6, KLF5, CHI3L1, MYO6, KLHL24, OGDHL, GPX3, BBX, PDZK1, ARID4B, WDTC1, PROS1, CP, PJA2,
CEACAM6, TBC1D8, GRAMD1C, DECR1, KDM3A, ST6GAL1, GLUL, NEBL, SEMA6A, USP3, SLC3A1, PHYH, SYNE2, HES1, PEG10, OARD1, ELANE, CIAO3, TPP1, ZNF277, NUPR1, ZNF292, IDO1, VSIG4, INSIG1,
ZNF91, SLPI, HSPB1, CEP57, HSD17B11, FBN2, H2BC5, MXI1, BEX1, WDR19, UQCRB, CCDC28A, XIST, IRS1, NCK2, ARMCX1, AGR2, CBLB, PIK3IP1, CEP70, PTOV1, ST13, EFNA1, FZD5, RB1CC1,
GPR137B, H2AC6, ADH1C, ALCAM, SCGB2A1, DHRS3, EPCAM, UGDH, CDH1, SLC19A2, GPNMB, MTUS1, NDRG1, MME, MFAP5, QPRT, TACC2, GOLPH3L, BRD8, AUTS2, CCNI, TSC22D3, ATP9A, MATN2, LITAF,
PROM1, PIK3R3, SORL1, GLRX, TTC39A, PRSS8, HECA, FAM13B, TRIM2, ST6GALNAC2, SCNN1A, SLC34A2, NUDT9, WLS, IGBP1, BAZ2B, HBP1, CTSA, SC5D, SOX4, GJA1, CSNK1D, FLRT3, ZMYND8, FAM13A,
PAN2, SH3BGRL, FNBP1L, SESN1, FTH1, YPEL5, SNX3, NAV2, BNIP3L, USP9X, LXN, AFF1, GABARAPL1, FOXO4, STXBP1, ERBB3, CCNG2, DEFB1, SERINC5, FAM114A1, INSR, MS4A3, CTSV, GULP1, GDPD5

Down-regulated or lower (150):
PUS7, IARS1, TIAM1, MCM4, PTGS2, TIMM8B, RPP40, ELOVL6, GLRX2, PPIF, MELK, MCM3, LRP8, THAP12, MCM6, CEMIP, NOC3L, COL3A1, PUS1, PHLDA2, RPS4Y1, POLR1G, DKK1, BYSL, GRWD1,
NPM3, C1QBP, NOP16, EGR2, EMG1, LOXL1, FAM216A, TYMP, UNG, MRTO4, NOLC1, SOWAHC, NUP210, BOP1, LIF, SPRR1A, HLA-DQB1, EGR1, MRPL3, EXOSC2, SACS, MTHFD2, RANBP1, MTCL1, CKLF,
PCNA, DTL, EXOSC4, DPH2, SFN, NME1, NID2, TRIP13, TSPAN4, FABP5, ODC1, ABCE1, MYC, CD320, GINS1, EREG, NXT1, LTF, CXCL12, PNP, COCH, RUVBL1, CAVIN1, RIOX2, DLC1,
RRM2, ASF1B, CDCA4, CDK4, HNRNPAB, TLCD3A, CDK1, TYMS, FABP7, RRP12, ATAD2, PAICS, PHLDA1, GATA2, GEMIN4, WEE1, TM4SF1, GART, HBEGF, FOSL1, TIPIN, SEH1L, NAV3, AK4, TIPARP,
WNT5A, EGR3, TFRC, RAD51, MCM10, IFRD2, HLA-DQA1, MCM5, POLE2, KLF4, CDC45, SERPINE2, EML3, S100A7, BMAL2, FEN1, IMP3, RRS1, CDC25A, TGFA, MCAM, GINS2, DUSP7, COL1A1, EDNRA,
SRM, TSEN2, IER2, MSH6, CTPS1, ADO, CSRP1, NR3C1, CCDC85B, PPRC1, P2RX5, DUSP6, CTNNAL1, DDX21, PPAT, IER3, MCM2, NHP2, CDC6, TMEM109, FKBP11, PMP22, TMEM158, PUM3, PPARG
